Organism: Homo sapiens
Source: Harmonizome dataset Tahoe Therapeutics Tahoe 100M Perturbation Atlas
Set type: drug perturbation
Association: gene-drug perturbation associations by differential expression of gene following drug perturbation
Measurement: gene expression by RNA-seq

Increased expression (100):
- LOC102724023 (glutamine amidotransferase class 1 domain containing 3B)
- NAV1 (neuron navigator 1)
- FMN1 (formin 1)
- SETBP1 (SET binding protein 1)
- EPS8 (EGFR pathway substrate 8, signaling adaptor)
- MKLN1 (muskelin 1)
- SRPK2 (SRSF protein kinase 2)
- NAV2 (neuron navigator 2)
- UBE2H (ubiquitin conjugating enzyme E2 H)
- MED13L (mediator complex subunit 13L)
- ASPH (aspartate beta-hydroxylase)
- LEF1 (lymphoid enhancer binding factor 1)
- ESYT2 (extended synaptotagmin 2)
- MACF1 (microtubule actin crosslinking factor 1)
- CD44 (CD44 molecule (IN blood group))
- KMT2E (lysine methyltransferase 2E (inactive))
- GBE1 (1,4-alpha-glucan branching enzyme 1)
- BHLHE40 (basic helix-loop-helix family member e40)
- PITPNC1 (phosphatidylinositol transfer protein cytoplasmic 1)
- KMT2C (lysine methyltransferase 2C)
- ASAP1 (ArfGAP with SH3 domain, ankyrin repeat and PH domain 1)
- PTK2 (protein tyrosine kinase 2)
- PTPRJ (protein tyrosine phosphatase receptor type J)
- NEDD4L (NEDD4 like E3 ubiquitin protein ligase)
- MGAT5 (alpha-1,6-mannosylglycoprotein 6-beta-N-acetylglucosaminyltransferase)
- MTPN (myotrophin)
- NAMPT (nicotinamide phosphoribosyltransferase)
- PPFIBP1 (PPFIB scaffold protein 1)
- LUC7L2 (LUC7 like 2, pre-mRNA splicing factor)
- AHNAK (AHNAK nucleoprotein)
- GSK3B (glycogen synthase kinase 3 beta)
- TMEM178B (transmembrane protein 178B)
- CDC73 (cell division cycle 73)
- MYOF (myoferlin)
- ATP2B4 (ATPase plasma membrane Ca2+ transporting 4)
- SIPA1L1 (signal induced proliferation associated 1 like 1)
- IL1RAP (interleukin 1 receptor accessory protein)
- ANO6 (anoctamin 6)
- NFAT5 (nuclear factor of activated T cells 5)
- RBFOX2 (RNA binding fox-1 homolog 2)
- MYH9 (myosin heavy chain 9)
- TANC1 (tetratricopeptide repeat, ankyrin repeat and coiled-coil containing 1)
- HSP90AB1 (heat shock protein 90 alpha family class B member 1)
- MBNL1 (muscleblind like splicing regulator 1)
- DDIT4 (DNA damage inducible transcript 4)
- BBX (BBX high mobility group box domain containing)
- AKAP13 (A-kinase anchoring protein 13)
- ZFAND3 (zinc finger AN1-type containing 3)
- HIF1A (hypoxia inducible factor 1 subunit alpha)
- NDRG1 (N-myc downstream regulated 1)
- FNDC3B (fibronectin type III domain containing 3B)
- ANKRD28 (ankyrin repeat domain 28)
- SPRED1 (sprouty related EVH1 domain containing 1)
- HIVEP3 (HIVEP zinc finger 3)
- SRRM2 (serine/arginine repetitive matrix 2)
- NHSL1 (NHS like 1)
- RTN4 (reticulon 4)
- UHMK1 (U2AF homology motif kinase 1)
- KIRREL1 (kirre like nephrin family adhesion molecule 1)
- CUL3 (cullin 3)
- MRTFA (myocardin related transcription factor A)
- SMAD3 (SMAD family member 3)
- REV3L (REV3 like, DNA directed polymerase zeta catalytic subunit)
- CLIC4 (CLIC family member 4)
- LPP (LIM domain containing preferred translocation partner in lipoma)
- ACTN1 (actinin alpha 1)
- APP (amyloid beta precursor protein)
- PHC2 (polyhomeotic homolog 2)
- DST (dystonin)
- AFDN (afadin, adherens junction formation factor)
- TBL1XR1 (TBL1X/Y related 1)
- RICTOR (RPTOR independent companion of MTOR complex 2)
- YAP1 (Yes1 associated transcriptional regulator)
- GPHN (gephyrin)
- PTPRM (protein tyrosine phosphatase receptor type M)
- ABL2 (ABL proto-oncogene 2, non-receptor tyrosine kinase)
- FAT1 (FAT atypical cadherin 1)
- FTH1 (ferritin heavy chain 1)
- PDLIM5 (PDZ and LIM domain 5)
- TXNRD1 (thioredoxin reductase 1)
- PRRC2C (proline rich coiled-coil 2C)
- ANXA2 (annexin A2)
- VMP1 (vacuole membrane protein 1)
- CHCHD3 (coiled-coil-helix-coiled-coil-helix domain containing 3)
- ARRDC3 (arrestin domain containing 3)
- DYRK1A (dual specificity tyrosine phosphorylation regulated kinase 1A)
- RNF145 (ring finger protein 145)
- EGLN1 (egl-9 family hypoxia inducible factor 1)
- HIVEP2 (HIVEP zinc finger 2)
- CAPZA2 (capping actin protein of muscle Z-line subunit alpha 2)
- CPEB2 (cytoplasmic polyadenylation element binding protein 2)
- PACSIN2 (protein kinase C and casein kinase substrate in neurons 2)
- ATXN1 (ataxin 1)
- PALM2AKAP2 (PALM2 and AKAP2 fusion)
- TCF12 (transcription factor 12)
- RNASE12 (ribonuclease A family member 12 (inactive))
- ARHGEF11 (Rho guanine nucleotide exchange factor 11)
- LRP12 (LDL receptor related protein 12)
- PTPN12 (protein tyrosine phosphatase non-receptor type 12)
- GMDS (GDP-mannose 4,6-dehydratase)

Decreased expression (100):
- FN1 (fibronectin 1)
- NLGN1 (neuroligin 1)
- IMMP2L (inner mitochondrial membrane peptidase subunit 2)
- HSPA5 (heat shock protein family A (Hsp70) member 5)
- MAGI2 (membrane associated guanylate kinase, WW and PDZ domain containing 2)
- IGFBP5 (insulin like growth factor binding protein 5)
- VGF (VGF nerve growth factor inducible)
- HSP90B1 (heat shock protein 90 beta family member 1)
- SCD (stearoyl-CoA desaturase)
- GAPDH (glyceraldehyde-3-phosphate dehydrogenase)
- VIM (vimentin)
- PRELID2 (PRELI domain containing 2)
- HLA-B (major histocompatibility complex, class I, B)
- MACROD2 (mono-ADP ribosylhydrolase 2)
- S100A6 (S100 calcium binding protein A6)
- HILPDA (hypoxia inducible lipid droplet associated)
- PDIA4 (protein disulfide isomerase family A member 4)
- TMSB10 (thymosin beta 10)
- GDF15 (growth differentiation factor 15)
- FRMD4A (FERM domain containing 4A)
- PTTG1IP (PTTG1 interacting protein)
- OXR1 (oxidation resistance 1)
- IGFBP3 (insulin like growth factor binding protein 3)
- TRIM2 (tripartite motif containing 2)
- PTMA (prothymosin alpha)
- TMTC2 (transmembrane O-mannosyltransferase targeting cadherins 2)
- TIMP3 (TIMP metallopeptidase inhibitor 3)
- LINGO2 (leucine rich repeat and Ig domain containing 2)
- PRKRIP1 (PRKR interacting protein 1)
- PGK1 (phosphoglycerate kinase 1)
- SCFD2 (sec1 family domain containing 2)
- PTPRD (protein tyrosine phosphatase receptor type D)
- NUCKS1 (nuclear casein kinase and cyclin dependent kinase substrate 1)
- AKAP12 (A-kinase anchoring protein 12)
- CANX (calnexin)
- ENO1 (enolase 1)
- P4HB (prolyl 4-hydroxylase subunit beta)
- ITGB8 (integrin subunit beta 8)
- SOX5 (SRY-box transcription factor 5)
- IFI6 (interferon alpha inducible protein 6)
- BACE2 (beta-secretase 2)
- CTSD (cathepsin D)
- CALU (calumenin)
- CALR (calreticulin)
- ACTG1 (actin gamma 1)
- PTCHD4 (patched domain containing 4)
- NEGR1 (neuronal growth regulator 1)
- TNFRSF19 (TNF receptor superfamily member 19)
- ENO2 (enolase 2)
- RPS8 (ribosomal protein S8)
- HIP1 (huntingtin interacting protein 1)
- SEC31A (SEC31 homolog A, COPII component)
- ZKSCAN1 (zinc finger with KRAB and SCAN domains 1)
- FHIT (fragile histidine triad diadenosine triphosphatase)
- PARVB (parvin beta)
- LRAT (lecithin retinol acyltransferase)
- RPL35A (ribosomal protein L35a)
- FTL (ferritin light chain)
- RBMS3 (RNA binding motif single stranded interacting protein 3)
- FBXL7 (F-box and leucine rich repeat protein 7)
- TPT1 (tumor protein, translationally-controlled 1)
- SNTB1 (syntrophin beta 1)
- GHR (growth hormone receptor)
- GNAS (GNAS complex locus)
- HLA-A (major histocompatibility complex, class I, A)
- C10orf90 (chromosome 10 open reading frame 90)
- LMAN1 (lectin, mannose binding 1)
- HLA-E (major histocompatibility complex, class I, E)
- TET1 (tet methylcytosine dioxygenase 1)
- INSIG1 (insulin induced gene 1)
- RPS24 (ribosomal protein S24)
- RPLP1 (ribosomal protein lateral stalk subunit P1)
- RPL34 (ribosomal protein L34)
- DCT (dopachrome tautomerase)
- ITGB3 (integrin subunit beta 3)
- PYGB (glycogen phosphorylase B)
- ZSWIM5 (zinc finger SWIM-type containing 5)
- PLOD1 (procollagen-lysine,2-oxoglutarate 5-dioxygenase 1)
- NPR2 (natriuretic peptide receptor 2)
- TANC2 (tetratricopeptide repeat, ankyrin repeat and coiled-coil containing 2)
- RNF213 (ring finger protein 213)
- DDX17 (DEAD-box helicase 17)
- WSB1 (WD repeat and SOCS box containing 1)
- HMCN1 (hemicentin 1)
- S100A9 (S100 calcium binding protein A9)
- MDM2 (MDM2 proto-oncogene)
- BCAS3 (BCAS3 microtubule associated cell migration factor)
- MDGA2 (MAM domain containing glycosylphosphatidylinositol anchor 2)
- RAD51B (RAD51 paralog B)
- CD109 (CD109 molecule)
- HMGA2 (high mobility group AT-hook 2)
- TPI1 (triosephosphate isomerase 1)
- EGR1 (early growth response 1)
- STXBP1 (syntaxin binding protein 1)
- ARPC1B (actin related protein 2/3 complex subunit 1B)
- GPR155 (G protein-coupled receptor 155)
- P4HA2 (prolyl 4-hydroxylase subunit alpha 2)
- FAM162A (family with sequence similarity 162 member A)
- TMEM263 (transmembrane protein 263)
- PFKFB4 (6-phosphofructo-2-kinase/fructose-2,6-biphosphatase 4)

Gene list: TAK-901_C32
TAK-901 perturbation in C32 cell line (Tahoe Therapeutics)
